Organism: Mus musculus
Source: Enrichr library HDSigDB Mouse 2021
Set type: gene signatures collected for Huntington's disease research
Resource: https://www.hdinhd.org/

Genes (940):
Kctd13, Gys1, Prune2, Lama4, Ypel5, Nub1, Elob, Fosl2, Zfand2a, Hgs, Ruvbl2, Cstb, Trim47, Prkcz, Plin2, Timp2, Osbpl2, Nupr1, Immp2l, Btg2, Rhou, Maff, Lrrc8a, Selenok, Nop53,
Grina, Ttyh2, Il6st, Ndrg4, Pla2g12a, Pxn, Fam219a, Il10rb, Stac2, Rplp2-ps1, Rps24, Slu7, Soat1, Dusp3, Flnb, Cyfip2, Masp1, Eif3h, Rps27a, Mmp19, Gsn, Pdxp, Sgpl1, Gtpbp2, Aldoc,
Cry2, Cpeb4, Capn2, Kif3a, Klhl24, Vps37c, Atp2a3, Klf6, Wbp2, Tsku, Clu, Id1, Osbpl9, Hsd3b7, Itga2, Tanc1, Rassf1, Pkp2, Sh2d3c, Rnf126, Hilpda, Entpd3, Nfkb2, Ppp1r13l, Fam171b,
Sap30, Vma22, Pygl, Sncb, Plekhm2, Diras1, Cat, Rab2b, Nacad, Avil, Rps10, Lamp1, Frmd6, Bco1, Sult4a1, Zyx, S100a11, Gpr137b, Blvrb, Stk40, Pparg, Cdc42ep1, Renbp, Kif3c, Cd74,
Snhg7, Isg20, Sesn2, Itpk1, Atg9a, Ttc39c, Irf5, Cds2, Tollip, Kdm5b, Cxcl10, Vcl, Angptl6, Rpl13a, Lsp1, Pvr, Rplp1rt, Carhsp1, Cyb5r1, Plekho1, Rabac1, Acot1, Igsf23, Stom, Efcc1,
Rpl26, Gadd45a, Csrp1, Dyrk1b, Nectin2, Sra1, Hikeshi, Rnf19a, Hbp1, Cd40, Rras, Ier3, Ddrgk1, Rps21, Oxa1l, Ufsp2, Rhoc, Arhgef10l, Gak, Lrrfip2, Eci3, Ttc12, Chchd10, Mr1, Rnf217,
Bcl2l1, Coxfa4l2, Ccl5, Etnk2, Dlg4, Mapre3, Tbc1d20, Ablim3, Erf, Clic1, Cox4i2, Pmm1, Mib2, Stx11, Pou6f2, Cryz, Rpl17, Alkbh5, Cd63, Tmem71, Mxd4, Vwa1, Prmt2, Hspb8, Capn10,
Polr1c, Rps15, Fdft1, Kdm4b, Ptgr1, Slc16a3, Ldha, Tmed9, Atp6v1b2, Prkg2, H2ac19, Crebrf, Pard6a, Dusp5, Afap1l1, Ticam1, Jun, Foxo3, Tpi1, Rap1b, Nectin4, Tmem43, Wfs1, Naglu, Usp30,
Ssh1, Apba3, Abhd18, Pld3, Ppp1r3f, Klc4, Cystm1, Nampt, Hdac5, Mxi1, Synj2, Vgf, Grhl2, Pomc, Cnppd1, Por, Tusc3, Fbxo25, Rnf185, Map1lc3b, Eif3c, Bri3, Dgat2, Phgdh, Eps8l2,
Rcan1, Agpat4, Pttg1ip, Ddit4, Slc25a1, Rit1, Sat1, Acsbg1, Fam162a, Rpl31, Chchd6, Thsd7a, Med15, Ppp1r3c, Glipr2, Ripor1, Ets2, Tcf25, Iqsec2, Bckdha, Sys1, Per1, Hspa2, Cacnb1, Klf9,
Pdcd4, Mfge8, Mapk8ip1, Rpl19, Stbd1, Evi5l, Otud3, Ctsa, Rpl36, Wipi1, Tom1, Galk1, Gab2, Trib3, Wipi2, Map3k14, Ppard, Npc1, Cox7a2l, Rbms2, Pip4p1, Lsm10, Stc2, Mmp9, Rpl15,
Ring1, Xpnpep1, Flcn, Il34, Syf2, Rpl3, Cfap36, Creld1, Lhfpl2, Higd1a, Dennd5a, Oit3, App, Cdsn, Rubcn, Syn1, Ube2g2, Odad4, Armh4, Dnajb1, Nxph4, Mtmr7, Tlcd3a, Insig2, Ace,
Rsph1, Rhoq, Bnip1, Bcas3, Rnd1, Rab31, Mrpl24, Bend6, Slc23a2, Rbpj, Dgkh, Mxra8, Aldh1l2, Sdc3, Plaur, Pycr1, Ormdl3, Trim66, Lamc2, Leprotl1, Mical2, Ddit3, Uqcrq, Plbd2, Irgq,
Mrgprf, Csrnp1, Prr9, Bahcc1, Ube2e2, Klf5, Ghitm, Cyb5r3, Whamm, Pvt1, Rasa4, Khnyn, Rhbdf2, Hk1, Zc3h10, Slc15a4, Eef2, Tnip1, Plat, S100a10, Afg2b, P4hb, Jade3, Slc2a1, Pef1,
Sh3bgrl3, Acss2, Dusp1, Gstp1, Plekhb2, Th, Tbx1, Ing2, Rpl8, Ptgs1, Aamp, Bcar1, Rorc, Herpud1, Numbl, Arid5a, Man2b2, Dbndd1, Pcgf5, Itga3, Megf10, Jmjd6, Nenf, Phlda1, Vps18,
Mvp, Rlf, Anxa7, Meak7, Mn1, Tm9sf4, Tagln2, Cdc40, Amotl2, Aldoa, Npc2, Hspa9, Ccni, Mapk3, Coq9, Akap8l, Ccn1, Dnajc16, Map2k1, Dysf, Rps18, Igfbp6, Ptpn21, Fos, Psen2,
Fam114a2, Sema6b, Eaf1, Adm, Unc5b, Paqr3, Cpe, Rin1, Lck, Extl1, Stam, Rasl11a, Smim14, Antxr2, Ube2h, Pgam1, Fetub, Slc41a2, Mcam, Dnal4, Tcp11l2, Cnn2, Ppp2r1a, Wdr54, Mapk8ip3,
Rab27a, Atg101, Cda, Rpl23, Slc6a9, Gabarap, Porcn, Ints12, Adora2a, Cln5, Eef2k, Dusp14, Fblim1, Hspa5, Yif1b, Mideas, Pi4k2a, Igfbp2, Rhobtb1, Hvcn1, Stat6, Uckl1, Sema4g, Rpl18a, Prnd,
Hpse, Igf2bp2, Chmp2a, Thra, Eif4b, Triobp, Slc39a3, Msn, Mdm2, Reep2, Rab11fip5, Sct, Me1, Atp8b2, Ubald2, Dnajc5, Ypel3, Btg1, Cd151, Mpp2, Tmem53, Prdm10, Grn, Hs1bp3, Nbr1,
Tgfb1i1, Tbl2, Slit1, Nfyb, Atg14, Tmem198, Cox5b, Kdelr3, Osgin1, Tax1bp1, Agap1, Map1lc3a, Mea1, Rhbdd1, Atp6v1f, Pkm, Slc41a3, Rps19, Padi3, Hcn1, Rpl10a, Naxe, Eno1b, Sel1l, Capns1,
Tenm4, Flnc, Gstm2, Sod1, Jak2, Rcn3, Pgm1, Ak4, Derl1, Akap3, Lgi1, Dusp10, Akr1a1, Zfand3, Zswim4, Pink1, Lif, Ift122, Ctsz, Rbpms, Mafk, Ndel1, Ptprt, Bnip3l, Arhgap12,
Scg2, Mif, Fcgrt, Ppp1r3b, Lpin1, Psmd8, P2rx4, Cd274, Klc3, Bdkrb2, Neu1, Dipk2a, Slc7a5, Kdm3a, Egln3, Ubb, Sptb, Plod2, Egr2, Hcfc1r1, Lyrm1, Ankrd37, Myl6, Pik3cb, Anxa5,
Narf, Serpine1, Sbf1, Slc1a7, Slc8b1, Snhg16, Pdk1, Brd4, Eml2, Amhr2, Lmna, Avpi1, Rps16, Rph3al, Atf4, Eif3d, Papss1, Casp6, Ago4, Rpl28, Ccdc184, Spg21, Prelid2, Vat1, Rplp0,
Tada3, Sybu, Rpl32, Rnf208, Traf3ip3, Oser1, Fbxo42, Stard5, Slc44a1, Rbp4, Runx2, Capg, Mroh1, Sqstm1, Kdm6b, Ffar4, Ywhag, Cd81, Kdm7a, Nmt1, Pltp, Caly, Fstl3, Map4, Hspa8,
Stx7, Anxa4, Mnt, Dusp8, Eno2, Atp6v0d1, Tppp3, Sgms2, Ciao2b, Dnajb12, Rpl18, Fosb, Zfp36, Got1, Rps12, Bbc3, Fth1, Eif4ebp1, Snx9, Gdf15, Rack1, Spryd3, Lcor, Vhl, Lonp1,
Vps37b, Hddc2, Tubb6, Acadvl, Ache, Mtln, Aig1, Ufl1, Usf2, Bsg, Vcpkmt, Vps11, Rps3, Rhov, Guca1a, Ypel2, Jund, Plin3, Uap1l1, Notch3, Tbc1d9b, Amz2, Plcd3, Ier5l, Pla2g2e,
P4ha1, Tmc7, Slc27a1, Sertad1, Selenbp1, Fads3, Stmn4, Card19, Hk2, Exoc3l2, Slc7a11, Kmt2e, Adgrg1, Cox6a1, Hexb, Jph3, Prr13, Psap, Naa80, Arhgdib, Tpd52, Dedd2, Ctsb, Nfil3, Ddah2,
Tmem63a, Niban1, C3, Adm2, Csrp2, Cox7a1, Hid1, Plekha2, Pold4, Ubap1, Fntb, Mettl27, Ncoa3, Abcc1, Agl, Fam50a, Ppp1r15a, Ift172, Greb1, Rps14, Cdhr1, Nrip2, Crhbp, Prnp, Mri1,
Anxa2, Pgp, Ctsd, Erbb3, Cd82, Fam171a1, Mettl15, Tmem192, Mkrn1, Tex264, Nfe2l1, Lix1l, Manbal, Atxn2l, Bnip3, Arhgef2, Pik3ip1, Aqp3, Tmub1, Serinc2, Rgs4, Wwtr1, Gadd45g, Odr4, Gap43,
Usp22, Relb, Slc38a7, Arl13b, Otop1, Cln8, Scpep1, Nfkbib, Spidr, Trappc6a, P4ha2, Ptpn23, Pgm2, Scg5, Gdap1l1, Atp6v1d, Mcrip1, Pdzk1ip1, Ephx1, Ccng2, Srebf2, Ampd3, Rnh1, Zscan2, Saraf,
Maf1, Ubald1, Rps4x, Ptprf, Spred2, Glrx, Nipal3, Tnfrsf12a, Fxyd6, Shisa5, Fa2h, Epm2a, Slc3a2, Pfkp, Maml2, Dhrs7, Snhg6, Rpsa, Slc7a3, Ndrg2, Lgals3, Map6d1, Ndufv3, Myo7a, Cep170b,
Hagh, Smarca2, Prph, Cox6a2, Rps7, Wsb2, Ero1a, Septin5, Gns, Stk24, Gpx4, Naga, Tnfaip3, Selenow, Endog, Higd2a, Vegfc, Fez2, Rela, Daam1, Rftn1, Vegfa, Abcc6, Gaa, Hmgcl,
Pdlim7, Aplp1, Mthfd1l, Mst1r, Rps6, Uba52, Rpl5, Esd, Rsph9, Tnfaip2, Ulk1, Tpt1, Cmip, Dmtn, Nkain1, Rps9, Rnf11, Cdkn2a, Ppme1, Slc46a3, St3gal1, Atf6, Zfas1, Slc2a3, Irak2,
Cercam, Pafah1b3, Syngr1, Cald1, Bex3, Ndufaf7, Zbtb7b, Kbtbd11, Fabp3, Nudt18, Galnt15, Nat9, Iqcb1, Rnf157, Zbtb21, Fam53c, Aprt, Rps23, Atg12, Dusp4, Trim16, Fau, Rraga, Sil1, Ecel1,
Ndrg1, Atg13, Ciart, Isg15, Lgals1, Rps5, Gem, Cacng3, Arfgap3, Hmox1, Micu1, Gabarapl1, Ccrl2, Lrp5, Tnnc1, Plk3, Grhpr, Bhlhe41, Astn2, Tmod1, Mmp11, Mcub, Wnt11, Pnrc1, Myh7b,
Hax1, Flot1, Gpr19, Egln1, Cope, Samtor, Myadm, Marchf9, Cxcl3, Myh9, Ptges, Cldn23, Sirt2, Bsdc1, Cebpb, Cish, Gapdhrt2, Kdm4a, Pex14, Atp6v0c, Gna12, Abhd4, Sncg, Calcoco1, Chac1,
Cited2, Emp3, Atp6v1g1, Tspyl1, Ascc2, Prelid1, Nfe2l2, Nfkbia, Tmem151a, Ehd1, Actg1, Upp1, Prkar1a, Litaf, Pgk1, Tubb2b, Ifnar2, Ksr1, Lins1, Pfkl, Cdkn1a, Mien1, Pdcd2l, Kif21b, Slc37a4,
Bhlhe40, Mgarp, Ddr1, Rpl12, Tmem63c, Lgals8, Srxn1, Mamdc2, Bmp2k, Commd7, Atf3, Ubtd1, Tfe3, Serinc3, Stx6

Set: Genes Up-Regulated In Neuro2a Htt72Q (72Q-ni+72Q-i) Vs Htt25Q (25Q-ni) PMID28743452
Study: PMID:28743452
